Organism: Homo sapiens
Source: Harmonizome dataset Carcinogenome Chemical Perturbation Carcinogenicity Signatures
Set type: small molecule perturbation
Association: gene-small molecule perturbation associations by differential expression of gene following small molecule perturbation
Measurement: gene expression by L1000 assay

Increased expression (1000):
PPP1R13B, HERC6, OXCT1, ADGRE5, ATP11B, E2F2, SLC25A13, LCN2, PAX8, WDR7, GSTZ1, LYN, PEX11A, MICALL1, GRWD1, CBR1, ANO10, SYNGR3, PRR15L, STIMATE, SLC35A3, DYNLT3, EHMT1, JADE2, MAP7,
PHKA1, KCNK1, WDR25, PPP4R3B, TRAM2, ZNF248, PRKCH, LOXL1, UPK3A, AFF3, CWH43, CCNF, SLC37A4, TAC4, RPS6KA6, ACSM3, SNX7, DPF1, MEST, PRSS16, BAG3, IGF2R, CGRRF1, LOC122526780, MTERF3,
SPRED2, TRPC7, CYCS, GAN, ZNF165, CAPN11, ADRA2C, TXNL4B, ZBTB3, ZNF280B, EGF, POU3F3, NNT, TIMM17B, MICAL3, FOXN1, SIRT3, NPHP1, STXBP2, SQOR, INSIG1, GPR39, DNM1L, NUDT13, DDX10,
GABRA3, LOC124907090, ETV1, ASIC4, ZNF208, AGL, OCM2, IKZF3, DGKE, PNOC, NPHS1, CCDC134, EMX1, ZKSCAN2, RBMY1J, CYP4F8, ZNF226, RLN2, ATXN7L1, MMP1, HOOK1, DNMT3L, SLC50A1, LOC124907012, CLEC2D,
TAS2R7, NRDE2, RBM15B, SH2B1, HIC1, SLC30A4, ZNF257, DDX43, WNT3, IGHMBP2, METTL8, WT1, H2BC11, SLC22A11, TRPM8, FCHO1, ACOXL, RWDD2A, PAFAH2, PLAU, TMEM223, OR2B6, ZNF440, LRAT, IL12A,
TACR3, ZNF682, PF4V1, ATXN3L, SLC35F5, KMT2D, CBFA2T2, ABCB8, PRKCE, TPD52L2, PARP1, SEMG2, MAPK4, MAGEB3, CCDC121, CABP1, FBXO24, ZNF260, DIRAS2, CHN1, SPATA17, NAP1L2, POLD4, HOXD9, PIK3C2A,
ZNF675, SAGE1, NBEA, IFNA1, TTC21B, CAPN1, EDN1, SNX16, SLC2A11, RAB30, LAP3, GHSR, TPSD1, BSN, CFAP43, DSTYK, TGFBR2, GCM2, ZBED8, ALKBH4, ZNF254, MAGIX, AIRE, ZNF550, ANKRD28,
GUCA1B, GSC2, CPT2, HOXD3, GNGT1, QPCTL, S100A5, PCDHGA11, MAEA, VPS13B, POU4F3, FAM163A, CLDN8, AGBL3, DEAF1, SYTL2, FBXL8, TIGD6, BMP15, TWSG1, CELSR3, PBOV1, KRTAP2-3, ZXDB, FGF8,
SPATA7, CLDN3, SMPDL3B, ZNF10, SLC9A3, OGDH, FIG4, TIMM22, GATA3, PDE7B, GALNT3, CDY1, PHACTR4, DVL2, AKAP5, GLRA3, SATB1, BMP3, SLC39A2, MTRF1L, KCTD11, ZFY, ALDOC, BRD9, PRRG2,
ZNF239, PLA2G2F, B3GALT1, CDC45, FOXD3, TRIM62, ERCC2, KCNAB3, PPARGC1B, ACOT2, ZBTB6, WDR59, MVD, NT5E, ZNF132, COL18A1, ASCL2, PLEKHH3, ATP7A, OPN1MW3, ADAMTS20, EDN2, RALGPS1, FCRLB, GABRG3,
GRIA4, ZSCAN16, SCN2A, DHRS11, MLYCD, TCF15, TREX2, MTNR1B, NXPH4, STAP2, LCOR, ELAVL3, CSRNP3, SOX14, PRDM9, LOC105379278, ZNF613, POM121, SPATA31C1, PMS2, PHF24, CRKL, RAVER2, RELB, HSD11B2,
EDC4, OBP2A, PIWIL1, ARVCF, MTM1, HOXB8, NFKBIE, SSX1, RAD21L1, PDE12, H2BC17, ZBTB33, SLC25A46, MYH9, VPS53, TLE6, ZNF674, AGTR2, BEST2, CALCR, BMP8B, BRDT, DNAJC28, IFNA8, ZIC4,
GPR45, ALOX12B, H2AP, ST6GALNAC4, UTF1, IL37, NEUROG2, DUSP9, SCYL2, DPPA4, CPLANE1, RIGI, HCN4, IL3, GPATCH3, HTR3B, NIPAL3, PTTG2, TBL1Y, CD37, CDH20, UNC93A, ZNF234, ANKRD40CL, TEX12,
BLCAP, ZNF180, KRT83, TSSK1B, POM121L2, MCF2, ZNF81, DCTN2, SERHL2, SGMS1, PLAAT2, OR7A10, THSD1, EFNA2, FILIP1L, LDHB, GLP2R, MTERF4, AP4E1, GARRE1, PTPN6, IKZF1, OR2J2, MAPKAPK5, ASB1,
ZBTB35, NDUFAF7, TOLLIP, EPHB4, PPEF2, HIP1R, ZNF33B, NOX3, RRAS2, MEOX1, HCRT, CYP2R1, ZNF493, TBX10, CFLAR, RRS1, PPIAL4H, AANAT, TGM4, KDM4D, MFN1, ABCB6, INSL5, KLRC3, PAPOLB,
PFKL, NEU2, RANBP17, POU6F2, MICB, ACTL6B, LOC124908558, APPL2, METTL16, ENOPH1, GAS6, ZNF556, HOXD12, HESX1, ADRA1A, OR2F1, FOXL1, PSMB8, VEGFC, GCG, KCNK7, GPR162, DEPTOR, FSCN2, ABCF1,
OR3A2, KHDC1L, ZFYVE21, DGCR2, KLRC1, SMC4, ZNF141, MFSD6, LMTK2, MROH7, TLL1, ADGB, DNASE2B, RNF32, OPRK1, ADRA1D, CDC14A, OBP2B, PRSS58, OR3A1, LCE2B, RFPL1, IQSEC3, PRLH, CYSLTR1,
BRSK2, IL4, ABCA12, KRTAP5-3, TM7SF2, RNF186, STMN4, NR1H2, FAM53B, DENND2D, UPK2, KLRC4, CDX4, ATP2B3, HBZ, SLC12A5, HCRTR1, KRTAP9-9, HOXD10, LOC124900275, CRH, TEF, IL5, H4C7, OR2F2,
ALPP, MEIS1, EVC, TAPT1, LRRTM4, TUT4, CRYGA, YKT6, FBXO31, SCAI, BTBD8, TRPV6, IFIH1, TAF1, GAGE8, ATG2B, NR3C2, BRF1, CACNB4, MSH6, SLC66A3, CKB, EDDM3B, CNGA1, TMLHE,
MLXIP, H2AB2, ZNF442, BANP, FAM120C, HIVEP2, RNF4, SERPINB7, KIF17, SLC26A3, SH3D19, MLNR, CRYBA4, RIPK1, PDE6C, APOL5, FGF22, ELOA2, MTMR7, ZFYVE9, GNAT2, PRKAA1, FGF14, TG, OVOL1,
FOXH1, MLH3, NMUR1, KCNC4, PYGO1, H2AC6, USP27X, GFRA2, OTUB2, ZNF250, FUT9, ATP1B4, IMPG1, LGALS12, PRKD1, KRTAP1-3, SHH, DOC2B, HAPLN2, BMP10, ZNF549, MYH15, RFX3, EPHA3, HPCAL4,
CCNT2, FOXD2, GDF7, GIPR, MTMR10, CINP, DUSP21, OR10H2, KCNJ9, PCDH11X, KIF3A, FAM169A, KIF24, KCNV2, DOCK6, KIF13A, CDADC1, CFAP68, CCDC144A, MED25, MED15, ICAM1, ELOVL4, GNAT1, PCDHB1,
CIBAR1, MAGEC1, PHOX2A, SLC22A4, ST8SIA5, SIRT4, PKP3, FANCF, PRSS50, TRPC1, SGSM3, CPA1, CBL, KLK5, HOXC13, GRIK4, ASB4, ZNF34, LDOC1, FAM13C, THOC5, VHL, RAD51B, NPTXR, ANKS1B,
DHRS12, CRHR2, FNDC8, MAGEB1, FOXE3, ZNF75D, RHD, PITPNM3, HNF4G, COL4A2, P2RX3, IL13, TAS2R13, OPRD1, PAGE4, SNCB, SGCA, KCNN2, PDE6B, ZNF195, DCAF1, TRPM1, DIPK1A, SLC25A4, GRM7,
CDH10, GOLGA6B, ATP6V1B1, TRIM68, CHD6, CMKLR2, ETV4, BBC3, PRND, MYT1L, KCNJ16, EFCC1, OR2W1, DNASE1, GALR2, EPHA5, TSBP1, AQP6, PIGL, SLC25A30, SCRT1, PTPRR, VPS50, SEMA3D, PDE10A,
ZNF407, TNR, CCL2, ARMCX2, GJA8, GJA3, PLA2R1, CSN1S1, KNL1, TESK2, SPO11, BTC, ITPR1, TFAP2B, APBA1, IFT70A, SLC67A2, SCRN3, IFNA2, ST6GAL1, FAM149B1, CBX8, CCIN, IL17F, IFT74,
TPO, BPY2B, VCX3A, KCNJ10, ALOXE3, USH1C, SLBP, ZNF471, DYNC1H1, DOCK3, IAPP, CSPP1, SPRYD7, LRRC3, IQCC, ZNF391, KDM4A, FBXO41, RGS20, SLC25A1, ZSCAN12, CREG1, UNC5C, LARGE1, ZZEF1,
CACNA1C, MFGE8, CELA2B, LOC128966586, PICK1, MXD4, OPRPN, SPATA31A3, CD8B, CA6, ACSM1, ZNF37A, PARP11, CTRL, SERGEF, RNASE12, KAT6B, SNTG2, ACTR8, CELA2A, MRLN, FOXC2, ZNF80, FGF18, UTY,
RXFP3, RINT1, MED9, FOXB1, PNLIP, RSBN1, GPR68, LIN9, OAZ3, NALF1, TLL2, GABRA4, ADAM7, GJA9, PKD2L2, PLEC, S1PR5, ACOT7, PKLR, ZNF639, PATZ1, LYPD1, PTPN20, FGF16, EXPH5,
RAB40A, FLRT1, ANP32D, COQ8B, TREH, ZBTB5, TCEANC2, MYF5, SLC52A1, COL7A1, CYP11B2, MSH4, FBXO38, HHLA2, TP53AIP1, ST8SIA2, DOT1L, FGF23, SMR3A, GNRH1, LGALS14, A4GNT, CCDC71, RASA4, CTBP2,
SLC6A2, PPP4R3A, GAGE1, LIAS, ETS1, FGFR3, IRAK4, SORBS3, PSG11, NUDCD3, POU1F1, SLC6A7, FAM135A, EPHB2, HDGFL3, HOXA3, DGKB, KISS1, WRAP53, H2AJ, DSCAM, TAS2R9, DHX38, AMN, SOX21,
KPLCE, SOX30, CNNM1, LPAR2, RPAP2, ATP1B3, ARL15, CCR3, PTPN21, ARMCX5-GPRASP2, DNASE1L2, HEYL, LALBA, UCN, OR2J3, NPVF, PCMTD2, MAGEB4, CFHR5, SSX4B, CFAP69, SPTB, SIDT1, PACC1, IFNA5,
ADD2, TACC3, ZFP2, SLC9A7, MLLT1, OLAH, OMP, NDUFA5, TSKS, SRY, SLC26A4, PARP8, GZMK, HID1, HIRA, R3HCC1L, DYRK1B, ZKSCAN5, GRIK3, ADD1, NDUFAF5, ABCD2, TBL1XR1, MYH4, EML4,
GRM5, NUDT18, CDK5RAP1, AFDN, ZNF157, GPR25, GABRB3, KCNA10, SETMAR, TSGA10, BORCS6, CNGB1, TSFM, LRRC8B, CRISP1, TRPM4, HSPG2, FAM110D, MAGEC3, TBC1D12, PRDM8, TXNIP, SEMG1, NPY2R, ATP6V0D1,
DHODH, ZNF780B, SBF1, MPIG6B, CDC25C, TANC2, EIF2B2, KRT20, ZC2HC1C, KYAT1, TSPAN12, SPICE1, RAD54L, BTNL2, PHAF1, GUCY2F, RSPH6A, TEP1, PNMA8A, POF1B, ZBTB7B, ZNF623, PIK3R2, EPOR, GABRR1,
ERBB4, EMCN, TAF4, PSIP1, LOC100996750, TNFRSF10C, ZNF749, THAP9, JPH2, INPP5J, MAP9, TEX13A, CHRNB3, ZNF184, ZNF510, SLC5A12, TSTD1, PLAC1, CTLA4, RFPL2, ADCY10, KCNH6, ESRRG, PHC3, ZNG1A,
SLC31A2, PAEP, ING4, GPR75, TCHH, DAZL, ZNF667, SPON1, DRG2, KSR1, GREB1, OSBPL7, CASR, EVX1, FOLR3, RFX1, ZNF343, CD24, YIF1B, GTPBP10, PTGS1, EDDM3A, REC8, ZNF214, SGPP1,
TRPC5, CEMP1, CHRNB1, KLF8, CD8A, PRDM16, TNFRSF13B, RAX, CHRNA6, SYTL3, LINS1, NEB, RAPGEF3, ZNF460, TBCEL, PYY, TSC22D1, PPIL2, IFIT1, RDH11, DRD3, CTRB1, ZMYND8, CXCR5, OR7A17,
RHEX, ADAM2, ENO1, GRID2, DRD4, ADCY8, MBTD1, SH3GLB2, SLC25A31, FZD8, ZNF814, NOS1AP, STX17, CD177, CHRNE, DLGAP2, OXSM, PAQR5, SIGLEC8, NTN1, SOX1, PDE5A, GPR87, DHRS1, PALS2,
MAPK1, PPP2R5B, DGKQ, ZNF764, TNN, UTS2, HTR2C, TNK2, DOCK9, RERE, TRIM52, WDR33, GAS2, PARD6B, OBSCN, HIC2, LRRN3, TMEM80, CDSN, MNMIP1, PLSCR3, RECQL4, PREX2, HOXB9, ZNF480

Decreased expression (620):
IARS2, CCNB1, FBXL12, DSG2, GTPBP8, PCNA, POLR2I, DNAJA3, ZW10, CDC25B, SLC35A1, RPIA, ZDHHC6, SLC7A5, TRIB3, TMEM109, YME1L1, LSM6, HSD17B10, TCTN1, NGRN, BDH1, THAP11, PDLIM1, ZMIZ1,
VDAC1, ADI1, TBCB, TLR4, RRAGA, JMJD6, RPP30, MAPK13, TRAP1, TM9SF2, BLMH, COMMD3-BMI1, TOR1A, HIF1A, GLOD4, MAP4K4, CCND3, TRAK2, PRKCD, REEP5, ZNF106, ZNF146, NRIP1, LPGAT1, GET1,
DERA, PSMA3, CRYZ, TICAM1, HMG20B, SUV39H1, EIF4EBP1, GDPD5, MAP3K4, PGM1, ASCC3, RFC2, PACSIN3, TMEM147, AURKA, POLA1, ALOX5AP, ZHX2, ITGB1BP1, MRPS10, ERO1A, ITGB2, NR2F6, UBE3C, DVL1,
IGF2BP2, FAT1, COX6B1, TMEM50A, TCEAL4, LBR, SACM1L, NENF, B4GAT1, HCLS1, MCM3, PDIA5, CX3CR1, USP8, SNX11, MRPL34, SLC35B1, COG2, TRIB1, LAGE3, RGL2, MORF4L1, DAG1, POLR3K, OXA1L,
ANKRD40, NDUFB4, FBXO7, SPG21, NISCH, RBM6, DLGAP3, PMVK, CCL20, PAQR4, VTI1B, PAM16, C5, TOMM34, PLAC8, TIMM9, ISCU, MMUT, SNRNP25, COX7A2, DCAF6, CTSG, GSK3B, TBC1D10C, JTB,
CHI3L2, PSENEN, ACOT9, NXT1, ATF6, KANSL1, CTDSP1, DEXI, VPS72, COX17, LSM14A, CERS2, CNDP2, WAC, C3AR1, CERS1, ZNF274, CARS2, EHBP1, PDZD8, DDR2, SAMSN1, DUSP14, SNCA, PRPF3,
ANXA6, ASDURF, MRPL46, SAP30, PLCB3, HEY1, APOO, OBI1, TSNAX, SRP54, COPS7A, BABAM1, PCID2, CASP7, SSR1, APOC1, CRTC3, TSPAN14, ANKRD27, CNBP, CHST11, CDC20, TRIP10, ACTR10, DYNLL1,
STOM, ADIPOR1, PIH1D1, MOXD1, SPDEF, HAX1, M6PR, TIMM23, PIEZO2, GMFB, UBA2, PHF2, PMM2, COMMD3, TASOR2, MSL1, MKKS, TSPAN6, PIP4K2A, CLNS1A, GAP43, SLC35F2, FOXO4, ADA, SELENOW,
ERCC1, HSPA1B, ABCF3, MS4A4A, AGAP4, PRPSAP1, KIF5B, TMEM123, CLPX, ELANE, CDKN1B, HACD2, METRN, PFKFB3, TIPIN, LOC127933115, LMBRD1, UCK2, ZNF175, TYROBP, TBC1D4, LAPTM4A, SERPINA3, PUDP, PTEN,
RFK, TOMM6, POLR2H, ZCCHC8, SPRY2, CNOT7, FCER1G, DHRS7, PIGP, NUP155, IFT88, KLHDC3, CPT1B, YTHDC1, CYB5A, G3BP1, CTSH, NIT2, HSPA14, PDCD5, CALM3, GPATCH1, HSPE1, KDSR, MCM10,
ARMH3, NT5DC2, ATG101, MTHFD1, GGNBP2, TCTN2, RAB11A, PARN, RHOBTB1, NDUFB3, PDSS1, CPNE3, ASB13, WDR73, MID1IP1, CETN3, GPN3, RCN1, JUN, AGFG1, LRP3, BMP2K, ERAL1, GINS1, MLPH,
SBDS, RPS6KC1, SASH3, TOMM70, FAM20B, FLOT1, RING1, RBMS1, HSPBAP1, LAMTOR5, TRIM13, ASAH1, AK6, SDC4, MTA1, LAMA2, CENPB, EMP2, INSM1, IFNAR1, NPC1, COPG1, AP5M1, ATP1B1, TPBG,
RPN1, AKAP12, ZFAND5, NES, GDI1, COA4, UNC50, TNFRSF1A, MCMBP, GPC1, YRDC, CEP63, UBE2E1, HDLBP, HBD, TTK, CES1, ENTPD6, DVL3, MGP, AKR7A2, SERINC3, NHLRC2, LMAN2L, STAT5A,
RNF13, BCL7B, IRAK3, NQO2, CD99, DYNLRB1, STX8, MREG, ENTPD7, PAF1, EDEM1, PWWP3A, CNIH1, SLC26A2, PEAK1, CD55, CD53, TSPAN3, EIF4B, GSTO1, MAN2C1, KRT4, MYBL2, UTP18, CRNN,
ABCB7, TOPBP1, EIF4EBP3, RBM42, RASSF2, SLC17A9, TRIP12, SRPRB, VKORC1, DAZAP1, SYNPO, PLS1, CUEDC2, NDUFC1, GADD45B, SGCB, COA3, ANXA5, MAP3K6, NPTN, TGFB3, PAGR1, FES, MLXIPL, RETREG3,
ANXA10, VAV1, NDUFAF3, FANCG, IER5, ECD, PSMG1, CHMP5, TNPO1, CLPP, PLS3, COLGALT2, MYC, NDUFB11, INTS11, DBNDD2, GPN1, HBEGF, CASP8AP2, TMEM258, ANOS1, EPB41L2, CALCOCO2, FBXO46, ENTR1,
ADNP2, TMEM39A, SUSD4, HAGH, LAPTM5, TRAPPC12, ADSS2, EFEMP2, PXMP2, HSPB8, TLR5, NUCKS1, PTS, ARHGDIB, FCGR1A, SLC16A3, UBE2D3, NDUFA3, MGLL, CENPE, CNOT9, S100P, POLD3, MAP2K1, NAA60,
NFKBIA, SOCS6, AGPS, MTX1, TFPT, PSMB7, TRPV2, SH3GLB1, ABLIM1, SDHAF1, CYREN, RTN2, TMEM87A, RGS1, IGLL1, ZC3H11B, POLR1A, SLC20A1, NRN1, IFFO1, MRPL3, GNG4, RTCA, ABCE1, SMARCD2,
ATP5PD, CD164, SLC25A32, PTER, ORC3, EVI2B, MTPAP, SERINC1, KIZ, ACLY, KIF18B, DOK5, ALDH1A3, CORO2B, FGGY, ARL2, NACC2, DSE, PSMF1, HNRNPF, FUT4, SEH1L, RBM28, SLC9B2, SNX6,
SMAD2, ATRAID, EIF2S1, RNASE6, VPS9D1, ARHGEF6, CRLF1, MRPL33, BIRC2, H2AZ2, LYRM4, DHPS, SLC43A3, RYK, PDPN, DENND10, NUDT2, HLX, MLC1, MRPL24, BNIP3L, GPC4, S100B, CSF3, EDAR,
IFRD2, USP3, NCAPG2, GCLM, LIN37, BPIFA1, KCNS3, CUL4A, PSMD8, TSR3, TOP2A, SERPINB1, USP33, SMG8, RHOB, PTPN9, PIPOX, HDAC2, RTF2, HNMT, HMGN3, DENND1B, E2F6, SULT1A2, RBBP7,
MEA1, UBE2NL, ARHGAP9, A2M, LCMT2, CKS1B, TCEA2, GAMT, PMEPA1, CERS6, RBBP4, SERPINE2, IRF2, PALB2, JPT2, GHR, FOXD1, CDKN2AIP, TENT5A, MIA, TRMT112, PLSCR1, GLCE, PTPN1, ERLIN1,
SNRPF, TMEM14A, SDHC, CENPU, GNG5, HSPB2, CELF2, ARHGEF12, CNPY2, CDC73, FUBP3, PTPRE, SEC11A, NME4, SHC2, ABHD10, DKK1, RPS5, TOR1AIP1, CDS2, PIBF1, LAIR1, BLVRA, UQCC1, SNCAIP,
KCTD3, FOXF2, GOLGA3, TOMM20, ALG8, NFU1, AASDHPPT, BIN2, IL33, TIMM10, PSME1, GYPC, PSMA4, TMSB4X, B4GALT5, STAC, SLC19A2, CHMP4B, RNF130, PLEKHO1, CAPNS1, TEFM, PTPRA, RNASE2, OGFRL1,
SLC35A5, CALU, F3, DDX18, PRPF18, PECR, MMADHC, MPC2, TAGLN3, CLDN18, BAG1, ZBTB48, HMCES, NDUFAF4, CIB1, STK38, ITGA4, S100A11, ARPP19, TRA2B

Set: CRCGN010_HEPG2_24H:D11
n-nitrosodiethanolamine 2.46 um perturbation at 24 h in HEPG2 (Carcinogenome)
